Organism: Homo sapiens
Source: Enrichr library LINCS L1000 Chem Pert
Set type: genes differentially expressed after treatment with a drug or compound
Resource: https://clue.io/

Up-regulated or higher (52):
- MGP (matrix Gla protein)
- HLA-DRA (major histocompatibility complex, class II, DR alpha)
- KLF10 (KLF transcription factor 10)
- LGMN (legumain)
- CD81 (CD81 molecule)
- VLDLR (very low density lipoprotein receptor)
- SERPINB1 (serpin family B member 1)
- FOSB (FosB proto-oncogene, AP-1 transcription factor subunit)
- ASCL1 (achaete-scute family bHLH transcription factor 1)
- SRPX (sushi repeat containing protein X-linked)
- CCL19 (C-C motif chemokine ligand 19)
- TPBG (trophoblast glycoprotein)
- GHR (growth hormone receptor)
- STC1 (stanniocalcin 1)
- COL13A1 (collagen type XIII alpha 1 chain)
- TOR1A (torsin family 1 member A)
- GOLGA8A (golgin A8 family member A)
- CMTM6 (CKLF like MARVEL transmembrane domain containing 6)
- GATA3 (GATA binding protein 3)
- CDH3 (cadherin 3)
- PIK3C3 (phosphatidylinositol 3-kinase catalytic subunit type 3)
- CD59 (CD59 molecule (CD59 blood group))
- ADRB2 (adrenoceptor beta 2)
- TFF3 (trefoil factor 3)
- GNAS (GNAS complex locus)
- PROM1 (prominin 1)
- DKK1 (dickkopf Wnt signaling pathway inhibitor 1)
- LAPTM5 (lysosomal protein transmembrane 5)
- SULF1 (sulfatase 1)
- NFIB (nuclear factor I B)
- TACSTD2 (tumor associated calcium signal transducer 2)
- MCTP1 (multiple C2 and transmembrane domain containing 1)
- PODXL (podocalyxin like)
- POSTN (periostin)
- CHRDL1 (chordin like 1)
- GDPD5 (glycerophosphodiester phosphodiesterase domain containing 5)
- XIST (X inactive specific transcript)
- KRT19 (keratin 19)
- FMO2 (flavin containing dimethylaniline monoxygenase 2)
- IFI16 (interferon gamma inducible protein 16)
- CD24 (CD24 molecule)
- ADH1B (alcohol dehydrogenase 1B (class I), beta polypeptide)
- TRBC1 (T cell receptor beta constant 1)
- LTF (lactotransferrin)
- AOX1 (aldehyde oxidase 1)
- SERPINA3 (serpin family A member 3)
- PVALB (parvalbumin)
- OARD1 (O-acyl-ADP-ribose deacylase 1)
- PLPP3 (phospholipid phosphatase 3)
- SPINT2 (serine peptidase inhibitor, Kunitz type 2)
- PHLDA2 (pleckstrin homology like domain family A member 2)
- PHLDA1 (pleckstrin homology like domain family A member 1)

Down-regulated or lower (30):
- VCAN (versican)
- CCND2 (cyclin D2)
- COL3A1 (collagen type III alpha 1 chain)
- CST6 (cystatin E/M)
- LPAR1 (lysophosphatidic acid receptor 1)
- HBB (hemoglobin subunit beta)
- WNT5A (Wnt family member 5A)
- CYB5A (cytochrome b5 type A)
- KRT17 (keratin 17)
- UGT2B17 (UDP glucuronosyltransferase family 2 member B17)
- RPS4Y1 (ribosomal protein S4 Y-linked 1)
- CRIP1 (cysteine rich protein 1)
- KDM5D (lysine demethylase 5D)
- SOX9 (SRY-box transcription factor 9)
- FN1 (fibronectin 1)
- DDX3Y (DEAD-box helicase 3 Y-linked)
- IFITM1 (interferon induced transmembrane protein 1)
- GJA1 (gap junction protein alpha 1)
- IPO13 (importin 13)
- GUSBP3 (GUSB pseudogene 3)
- TCTN1 (tectonic family member 1)
- EIF1AY (eukaryotic translation initiation factor 1A Y-linked)
- TGFBI (transforming growth factor beta induced)
- CASP10 (caspase 10)
- CA2 (carbonic anhydrase 2)
- PGAM1 (phosphoglycerate mutase 1)
- DDX17 (DEAD-box helicase 17)
- NSFL1C (NSFL1 cofactor)
- COL1A1 (collagen type I alpha 1 chain)
- TIMM8B (translocase of inner mitochondrial membrane 8 homolog B)

Gene set: LJP009 HCC515 24H-GDC-0879-10
